Gene list: Pralsetinib_NCI-H1792
Species: Homo sapiens
Database: Harmonizome dataset Tahoe Therapeutics Tahoe 100M Perturbation Atlas
Description: Pralsetinib perturbation in NCI-H1792 cell line (Tahoe Therapeutics)
Set type: drug perturbation
Association: gene-drug perturbation associations by differential expression of gene following drug perturbation
Measurement: gene expression by RNA-seq

Increased expression (100):
- AKAP12 (A-kinase anchoring protein 12)
- CD44 (CD44 molecule (IN blood group))
- SMAD3 (SMAD family member 3)
- PITPNC1 (phosphatidylinositol transfer protein cytoplasmic 1)
- ABTB2 (ankyrin repeat and BTB domain containing 2)
- SIPA1L1 (signal induced proliferation associated 1 like 1)
- ITGA2 (integrin subunit alpha 2)
- DST (dystonin)
- PCBP2 (poly(rC) binding protein 2)
- MYH9 (myosin heavy chain 9)
- NTN4 (netrin 4)
- MYO10 (myosin X)
- ARHGAP5 (Rho GTPase activating protein 5)
- DCBLD2 (discoidin, CUB and LCCL domain containing 2)
- PARP14 (poly(ADP-ribose) polymerase family member 14)
- SOD2 (superoxide dismutase 2)
- ANGPTL4 (angiopoietin like 4)
- GRB10 (growth factor receptor bound protein 10)
- PPFIBP1 (PPFIB scaffold protein 1)
- NHS (NHS actin remodeling regulator)
- ASPH (aspartate beta-hydroxylase)
- MAP4K4 (mitogen-activated protein kinase kinase kinase kinase 4)
- IMMP2L (inner mitochondrial membrane peptidase subunit 2)
- TBC1D8 (TBC1 domain family member 8)
- FNDC3B (fibronectin type III domain containing 3B)
- LOX (lysyl oxidase)
- NFE2L2 (NFE2 like bZIP transcription factor 2)
- PLOD2 (procollagen-lysine,2-oxoglutarate 5-dioxygenase 2)
- NR3C1 (nuclear receptor subfamily 3 group C member 1)
- BIRC3 (baculoviral IAP repeat containing 3)
- RAD51B (RAD51 paralog B)
- HSP90AB1 (heat shock protein 90 alpha family class B member 1)
- LAMC1 (laminin subunit gamma 1)
- LHFPL2 (LHFPL tetraspan subfamily member 2)
- HIVEP2 (HIVEP zinc finger 2)
- EEF1A1 (eukaryotic translation elongation factor 1 alpha 1)
- ECE1 (endothelin converting enzyme 1)
- APP (amyloid beta precursor protein)
- HIPK2 (homeodomain interacting protein kinase 2)
- ATP1B1 (ATPase Na+/K+ transporting subunit beta 1)
- BASP1 (brain abundant membrane attached signal protein 1)
- TIPARP (TCDD inducible poly(ADP-ribose) polymerase)
- MAP1B (microtubule associated protein 1B)
- EXT1 (exostosin glycosyltransferase 1)
- LDHA (lactate dehydrogenase A)
- MAST4 (microtubule associated serine/threonine kinase family member 4)
- MAGI2 (membrane associated guanylate kinase, WW and PDZ domain containing 2)
- PALM2AKAP2 (PALM2 and AKAP2 fusion)
- ALCAM (activated leukocyte cell adhesion molecule)
- IFI44L (interferon induced protein 44 like)
- FAM107B (family with sequence similarity 107 member B)
- EIF2AK2 (eukaryotic translation initiation factor 2 alpha kinase 2)
- LRMDA (leucine rich melanocyte differentiation associated)
- CA12 (carbonic anhydrase 12)
- EHBP1 (EH domain binding protein 1)
- PMEPA1 (prostate transmembrane protein, androgen induced 1)
- ETS1 (ETS proto-oncogene 1, transcription factor)
- LOXL2 (lysyl oxidase like 2)
- SIK3 (SIK family kinase 3)
- ENO1 (enolase 1)
- RUNX1 (RUNX family transcription factor 1)
- ADAMTS14 (ADAM metallopeptidase with thrombospondin type 1 motif 14)
- MACF1 (microtubule actin crosslinking factor 1)
- NEDD4L (NEDD4 like E3 ubiquitin protein ligase)
- PABPC1 (poly(A) binding protein cytoplasmic 1)
- B2M (beta-2-microglobulin)
- ABL2 (ABL proto-oncogene 2, non-receptor tyrosine kinase)
- LRRFIP1 (LRR binding FLII interacting protein 1)
- ZSWIM6 (zinc finger SWIM-type containing 6)
- NAV2 (neuron navigator 2)
- DYNC1H1 (dynein cytoplasmic 1 heavy chain 1)
- STAT1 (signal transducer and activator of transcription 1)
- APLP2 (amyloid beta precursor like protein 2)
- KSR1 (kinase suppressor of ras 1)
- LOC102724023 (glutamine amidotransferase class 1 domain containing 3B)
- RFFL (ring finger and FYVE like domain containing E3 ubiquitin protein ligase)
- KIAA1217 (KIAA1217)
- EEF2 (eukaryotic translation elongation factor 2)
- IL1R1 (interleukin 1 receptor type 1)
- WWTR1 (WW domain containing transcription regulator 1)
- PDLIM5 (PDZ and LIM domain 5)
- INPP4B (inositol polyphosphate-4-phosphatase type II B)
- EIF4G2 (eukaryotic translation initiation factor 4 gamma 2)
- RPL4 (ribosomal protein L4)
- SYNJ2 (synaptojanin 2)
- CDK6 (cyclin dependent kinase 6)
- CANX (calnexin)
- TFPI (tissue factor pathway inhibitor)
- HNRNPA1 (heterogeneous nuclear ribonucleoprotein A1)
- KTN1 (kinectin 1)
- PAPPA (pappalysin 1)
- ATP2B4 (ATPase plasma membrane Ca2+ transporting 4)
- NRP1 (neuropilin 1)
- GFPT2 (glutamine--fructose-6-phosphate transaminase 2)
- TMTC2 (transmembrane O-mannosyltransferase targeting cadherins 2)
- CORO1C (coronin 1C)
- GLS2 (glutaminase 2)
- ZNF638 (zinc finger protein 638)
- VEGFA (vascular endothelial growth factor A)
- TNNC1 (troponin C1, slow skeletal and cardiac type)

Decreased expression (100):
- CXCL8 (C-X-C motif chemokine ligand 8)
- TMSB10 (thymosin beta 10)
- FTL (ferritin light chain)
- CDH13 (cadherin 13)
- NAMPT (nicotinamide phosphoribosyltransferase)
- PDE4D (phosphodiesterase 4D)
- RPL35A (ribosomal protein L35a)
- GAPDH (glyceraldehyde-3-phosphate dehydrogenase)
- NRG1 (neuregulin 1)
- SDK1 (sidekick cell adhesion molecule 1)
- TPT1 (tumor protein, translationally-controlled 1)
- HSPA5 (heat shock protein family A (Hsp70) member 5)
- TFPI2 (tissue factor pathway inhibitor 2)
- RAB1A (RAB1A, member RAS oncogene family)
- RBMS3 (RNA binding motif single stranded interacting protein 3)
- RPL37A (ribosomal protein L37a)
- RABGEF1 (RAB guanine nucleotide exchange factor 1)
- RPS29 (ribosomal protein S29)
- DDIT3 (DNA damage inducible transcript 3)
- RBM39 (RNA binding motif protein 39)
- RPL31 (ribosomal protein L31)
- RPLP1 (ribosomal protein lateral stalk subunit P1)
- RPS25 (ribosomal protein S25)
- DNER (delta/notch like EGF repeat containing)
- P4HB (prolyl 4-hydroxylase subunit beta)
- PID1 (phosphotyrosine interaction domain containing 1)
- RPS8 (ribosomal protein S8)
- RPLP2 (ribosomal protein lateral stalk subunit P2)
- TMEM165 (transmembrane protein 165)
- MTSS1 (MTSS I-BAR domain containing 1)
- DPYD (dihydropyrimidine dehydrogenase)
- RPS11 (ribosomal protein S11)
- RPL34 (ribosomal protein L34)
- RPS24 (ribosomal protein S24)
- BTG1 (BTG anti-proliferation factor 1)
- RPS19 (ribosomal protein S19)
- RPS13 (ribosomal protein S13)
- SCD (stearoyl-CoA desaturase)
- PTMA (prothymosin alpha)
- RPL11 (ribosomal protein L11)
- STC1 (stanniocalcin 1)
- PTGS2 (prostaglandin-endoperoxide synthase 2)
- RPL9 (ribosomal protein L9)
- IGFBP3 (insulin like growth factor binding protein 3)
- RPL28 (ribosomal protein L28)
- CD55 (CD55 molecule (Cromer blood group))
- CSGALNACT1 (chondroitin sulfate N-acetylgalactosaminyltransferase 1)
- MRPS6 (mitochondrial ribosomal protein S6)
- GFPT1 (glutamine--fructose-6-phosphate transaminase 1)
- MAP1LC3B (microtubule associated protein 1 light chain 3 beta)
- RPL7A (ribosomal protein L7a)
- SERPINE2 (serpin family E member 2)
- PTPN12 (protein tyrosine phosphatase non-receptor type 12)
- RPS23 (ribosomal protein S23)
- AGAP1 (ArfGAP with GTPase domain, ankyrin repeat and PH domain 1)
- RBPJ (recombination signal binding protein for immunoglobulin kappa J region)
- CNOT2 (CCR4-NOT transcription complex subunit 2)
- RPL32 (ribosomal protein L32)
- TAS2R14 (taste 2 receptor member 14)
- RPS5 (ribosomal protein S5)
- OXR1 (oxidation resistance 1)
- TMEM263 (transmembrane protein 263)
- RPL38 (ribosomal protein L38)
- RPL36 (ribosomal protein L36)
- IER3 (immediate early response 3)
- VIM (vimentin)
- NPC1 (NPC intracellular cholesterol transporter 1)
- LRRC8C (leucine rich repeat containing 8 VRAC subunit C)
- RICTOR (RPTOR independent companion of MTOR complex 2)
- TMTC1 (transmembrane O-mannosyltransferase targeting cadherins 1)
- HM13 (histocompatibility minor 13)
- GNAS (GNAS complex locus)
- RPL12 (ribosomal protein L12)
- DLG1 (discs large MAGUK scaffold protein 1)
- EIF1 (eukaryotic translation initiation factor 1)
- PRRX1 (paired related homeobox 1)
- HIP1 (huntingtin interacting protein 1)
- RPS21 (ribosomal protein S21)
- ZFP36L1 (ZFP36 like 1 zinc finger CCCH-type)
- RPS16 (ribosomal protein S16)
- ASH1L (ASH1 like histone lysine methyltransferase)
- GNA12 (G protein subunit alpha 12)
- SLC5A3 (solute carrier family 5 member 3)
- RPL19 (ribosomal protein L19)
- RASSF8 (Ras association domain family member 8)
- PPIB (peptidylprolyl isomerase B)
- MAP3K2 (mitogen-activated protein kinase kinase kinase 2)
- ADAMTS6 (ADAM metallopeptidase with thrombospondin type 1 motif 6)
- ZMYND8 (zinc finger MYND-type containing 8)
- TNFAIP3 (TNF alpha induced protein 3)
- ATG7 (autophagy related 7)
- APBB2 (amyloid beta precursor protein binding family B member 2)
- KDM3A (lysine demethylase 3A)
- SEC31A (SEC31 homolog A, COPII component)
- FAM20C (FAM20C golgi associated secretory pathway kinase)
- RPL26 (ribosomal protein L26)
- TRPC4AP (transient receptor potential cation channel subfamily C member 4 associated protein)
- HMGA1 (high mobility group AT-hook 1)
- KMT2C (lysine methyltransferase 2C)
- RPL23 (ribosomal protein L23)
